Organism: Homo sapiens
Source: Harmonizome dataset Tahoe Therapeutics Tahoe 100M Perturbation Atlas
Set type: drug perturbation
Association: gene-drug perturbation associations by differential expression of gene following drug perturbation
Measurement: gene expression by RNA-seq

Increased expression (100):
ELL2, JARID2, MMAB, ATP13A3, EGFR, SOD2, PDE4D, KCNMA1, FNDC3B, TRPC4, FAM13A, SETD5, FMNL2, RNF145, CALD1, FAT1, CALU, MSI2, ATP2B1, NGLY1, MEIS1, REV3L, IER3, SEC31A, PDE8A,
RBPJ, SGIP1, USP3, COL5A2, ERO1A, NFKBIZ, RAB8B, GSK3B, MYOF, COG6, GALNT2, WAC, ABCA1, ZCCHC7, PPP6R3, SREBF2, RICTOR, PTBP3, APOLD1, YWHAZ, PLIN2, NBAS, COPB1, H1-0, HELZ,
FHIP1A, MARCHF6, SPTBN1, FOXO3, IFIT2, ELF2, PRELID2, HOMER2, MMP12, HSPG2, CRIM1, PCBP3, MRPS6, PLEKHA2, TM9SF3, ASAP1, ANXA5, COL4A1, SAMD4A, PPP2CA, SCAF4, LPP, CDC27, BRWD1, GPRC5A,
TNPO1, MAP3K4, RAB1A, CBFA2T2, EPAS1, CEP350, DHX9, GPBP1, ZC3HAV1, GJD3, UTY, SFXN1, ADAM17, UBE2H, SHB, LRRFIP2, BIRC6, SBNO1, VEGFC, SLC30A7, NT5C2, RYBP, NKTR, USP12, SNX9

Decreased expression (100):
- VIM (vimentin)
- FN1 (fibronectin 1)
- NALF1 (NALCN channel auxiliary factor 1)
- HLA-B (major histocompatibility complex, class I, B)
- TMSB10 (thymosin beta 10)
- GAPDH (glyceraldehyde-3-phosphate dehydrogenase)
- PAPPA (pappalysin 1)
- MYO10 (myosin X)
- SERPINE1 (serpin family E member 1)
- COL6A1 (collagen type VI alpha 1 chain)
- B2M (beta-2-microglobulin)
- FTL (ferritin light chain)
- PRKG1 (protein kinase cGMP-dependent 1)
- ACTG1 (actin gamma 1)
- INHBA (inhibin subunit beta A)
- AKAP12 (A-kinase anchoring protein 12)
- HMGA2 (high mobility group AT-hook 2)
- NAV1 (neuron navigator 1)
- RPS8 (ribosomal protein S8)
- ITGA2 (integrin subunit alpha 2)
- CD44 (CD44 molecule (IN blood group))
- HSPA5 (heat shock protein family A (Hsp70) member 5)
- RPL23 (ribosomal protein L23)
- RPS6 (ribosomal protein S6)
- ADAMTS12 (ADAM metallopeptidase with thrombospondin type 1 motif 12)
- HSP90B1 (heat shock protein 90 beta family member 1)
- LIMS1 (LIM zinc finger domain containing 1)
- EIF1 (eukaryotic translation initiation factor 1)
- MT2A (metallothionein 2A)
- TPM4 (tropomyosin 4)
- CALR (calreticulin)
- RPS12 (ribosomal protein S12)
- COL1A1 (collagen type I alpha 1 chain)
- MYH9 (myosin heavy chain 9)
- RPL37A (ribosomal protein L37a)
- CAVIN1 (caveolae associated protein 1)
- TPT1 (tumor protein, translationally-controlled 1)
- NDRG1 (N-myc downstream regulated 1)
- TIMP1 (TIMP metallopeptidase inhibitor 1)
- UACA (uveal autoantigen with coiled-coil domains and ankyrin repeats)
- NAP1L1 (nucleosome assembly protein 1 like 1)
- RFX8 (regulatory factor X8)
- COL6A3 (collagen type VI alpha 3 chain)
- RPL26 (ribosomal protein L26)
- RPLP1 (ribosomal protein lateral stalk subunit P1)
- SLIT2 (slit guidance ligand 2)
- VEGFA (vascular endothelial growth factor A)
- ZEB1 (zinc finger E-box binding homeobox 1)
- GPHN (gephyrin)
- MSN (moesin)
- MARCKS (myristoylated alanine rich protein kinase C substrate)
- GLIS3 (GLIS family zinc finger 3)
- RPL32 (ribosomal protein L32)
- RAI14 (retinoic acid induced 14)
- RPL31 (ribosomal protein L31)
- PTMA (prothymosin alpha)
- RPL38 (ribosomal protein L38)
- MAP4K4 (mitogen-activated protein kinase kinase kinase kinase 4)
- OXR1 (oxidation resistance 1)
- CALM1 (calmodulin 1)
- MMP1 (matrix metallopeptidase 1)
- RPS27 (ribosomal protein S27)
- ADAMTS6 (ADAM metallopeptidase with thrombospondin type 1 motif 6)
- CLMP (CXADR like cell adhesion molecule)
- PALM2AKAP2 (PALM2 and AKAP2 fusion)
- TXNIP (thioredoxin interacting protein)
- COL6A2 (collagen type VI alpha 2 chain)
- CD59 (CD59 molecule (CD59 blood group))
- HLA-A (major histocompatibility complex, class I, A)
- FBN1 (fibrillin 1)
- RPS23 (ribosomal protein S23)
- RPS2 (ribosomal protein S2)
- RPS13 (ribosomal protein S13)
- FRMD4A (FERM domain containing 4A)
- RPLP2 (ribosomal protein lateral stalk subunit P2)
- HAS2 (hyaluronan synthase 2)
- ADAMTS16 (ADAM metallopeptidase with thrombospondin type 1 motif 16)
- KTN1 (kinectin 1)
- DCBLD2 (discoidin, CUB and LCCL domain containing 2)
- P4HB (prolyl 4-hydroxylase subunit beta)
- ARHGAP24 (Rho GTPase activating protein 24)
- LOC112694756 (uncharaterized LOC112694756)
- PITPNC1 (phosphatidylinositol transfer protein cytoplasmic 1)
- TMEM158 (transmembrane protein 158)
- RPL9 (ribosomal protein L9)
- SDCCAG8 (SHH signaling and ciliogenesis regulator SDCCAG8)
- ASPH (aspartate beta-hydroxylase)
- SASH1 (SAM and SH3 domain containing 1)
- ITGB1 (integrin subunit beta 1)
- RPL7 (ribosomal protein L7)
- ZSWIM6 (zinc finger SWIM-type containing 6)
- RPL34 (ribosomal protein L34)
- RPS17 (ribosomal protein S17)
- SAMD3 (sterile alpha motif domain containing 3)
- SFTPA2 (surfactant protein A2)
- RPL35A (ribosomal protein L35a)
- ARHGAP5 (Rho GTPase activating protein 5)
- RPL28 (ribosomal protein L28)
- WNT5A (Wnt family member 5A)
- RPL11 (ribosomal protein L11)

Gene set: Imiquimod (maleate)_hTERT-HPNE
Imiquimod (maleate) perturbation in hTERT-HPNE cell line (Tahoe Therapeutics)
